Organism: Homo sapiens
Source: Enrichr library Sciplex Drug Perturbation Signatures 2025
Set type: genes differentially expressed after treatment with a drug or compound
Resource: https://jaspar.elixir.no/

Up-regulated or higher (498):
AAK1, ABAT, ABCA12, ABCC3, ACAP2, ACBD6, ACER2, ACSL3, ACTG1, ADAMTS19, ADGRA3, ADNP, AEBP2, AFF1, AFF4, AGAP1, AGFG1, AHCTF1, AHCY, AHCYL1, AK1, AK3, AKIRIN1, ALPK1, AMBRA1,
ANKRD11, ANKS1A, ANO6, ANXA4, AP1S1, AP1S3, AP4E1, APOLD1, APPBP2, APRT, ARFGEF2, ARID1B, ARID5B, ARIH1, ARL6IP1, ARL8B, ARPC2, ASCC3, ASS1, ATG7, ATOSA, ATP2B1, ATP5F1E, ATP9A, ATXN1,
ATXN2, AURKA, BABAM2, BBLN, BCAS3, BIN3, BIRC5, BMPR1B, BRMS1L, BTBD7, BZW1, CALCOCO1, CALCR, CALM2, CAP1, CAPN1, CAPN7, CAPN8, CASK, CATSPERG, CBFA2T3, CBR4, CCDC125, CCDC6, CCDC85C,
CCNB1, CCND1, CDC42SE1, CDK19, CDPF1, CELSR1, CHMP2B, CHSY1, CLDN4, CLNS1A, CLTB, CLU, CMBL, CNNM2, CNOT10, COMMD1, CORO1B, COX19, COX6C, CREBZF, CST3, CTBP2, CTCF, CTNNA1, CTNNB1,
CTNNBL1, CYFIP2, CYTH2, DCAF7, DCP1A, DDB2, DENND5B, DICER1, DNAJB14, DNAJB6, DNAJC2, DNAJC9, DNM1L, DNMBP, DOCK8, DPYD, DSCAM, DSPP, DTNA, DZIP3, E2F3, EAPP, ECE1, ECHDC1, ECPAS,
EEF1A2, EEF2K, EEIG1, EFR3A, EHMT1, EIF2AK3, EIF2S2, ELOF1, EMCN, ENO1, ENOX2, ENSA, EPCAM, EPHA4, ERC2, ERGIC1, ERMP1, ERP44, ERRFI1, ETF1, EVL, EXOC4, FAM120A, FAM241A, FBXO11,
FBXO28, FBXO7, FBXW7, FGF13, FLNA, FNBP4, FNDC3B, FOSL1, FOXO1, FOXO3, FRK, FUBP3, FUT8, FYCO1, FZR1, GAK, GALNT15, GAPDH, GAREM1, GBE1, GDE1, GDF15, GFOD2, GIPC1, GLO1,
GLS2, GNA12, GNB1, GNG12, GOLT1A, GPD2, GPHN, GPRC5A, GREB1, GRK4, GSE1, GSK3B, GSN, GTF2F2, H1-10, H3-3B, HIBADH, HIF1A, HIPK2, HIVEP1, HNRNPA1, HNRNPK, HS6ST3, HSBP1, HSPB1,
ICA1, IDH3G, IFI27, IGSF1, IKBKB, IMMP2L, INPP4B, INPP5K, IP6K2, IRF2BPL, ITGB5, IVD, KAZN, KIAA1217, KIF13A, KLHL24, KRT18, KRT8, KYNU, LAMC1, LARP1, LARP4B, LDAH, LEKR1, LGALS3,
LMNA, LOC102724023, LONRF2, LRRFIP2, LYPLA1, MACC1, MAGI3, MALRD1, MAML3, MANBA, MAP3K20, MAP3K5, MAP4, MAPKAP1, MARK2, MARVELD2, MAU2, MAX, MCC, MDM2, MGA, MGAT4A, MICALL1, MLPH, MMAB,
MPP2, MRPL13, MRTFA, MRTFB, MSI2, MTCL2, MTDH, MTSS1, MYO10, MYO1E, MYO6, MYO9A, N4BP1, NAA50, NALF1, NAV1, NCBP3, NCEH1, NCOA3, NEBL, NEDD9, NEK1, NEK10, NFATC3, NHS,
NIBAN2, NIPBL, NPAS2, NSMCE1, NSUN3, NTN1, ORC4, OSBPL10, OSBPL9, PAPSS2, PAWR, PCM1, PDLIM5, PDZRN3, PFKP, PHACTR2, PHLPP1, PHPT1, PIP5K1A, PKP4, PLCB1, PLEKHA5, PLEKHA6, PLEKHB2, PLIN3,
PLK1, PLXNA4, PNKD, POLH, POLR2L, POTEF, PPARG, PPM1D, PPM1L, PPP1CB, PPP1R12B, PPP1R3B, PPP3CA, PPP6C, PRAG1, PRC1, PRKAR1A, PRKD2, PRPSAP1, PRR11, PSD3, PSMB1, PSMD2, PSMD8, PSPC1,
PTGES2, PTK2, PTPRE, PTPRG, PTPRK, PTTG1IP, PUM1, RAB14, RAB1A, RAB31, RAB35, RAB6A, RAB7A, RABGAP1, RAD23B, RAD51C, RALGPS1, RANGAP1, RBM47, RBMX, RBPMS, RC3H1, REV3L, RGS12, RHOA,
RILPL1, RIMS2, RIN2, RNFT2, ROBO1, RPL15, RPL30, RPL35, RPL35A, RPL37, RPL37A, RPL7A, RPL8, RPLP1, RPLP2, RPS11, RPS18, RPS19, RPS21, RPS27, RPS29, RPS6KB1, RPS8, RPS9, RRM2B,
RSL24D1, RUNX1, RYK, S100A11, SAMD12, SAMD4B, SCAMP2, SCAP, SDK1, SEC23IP, SEC24B, SEC24D, SEMA4B, SENP5, SEPTIN9, SERBP1, SESN2, SFTPA2, SGCG, SH3D19, SH3GLB2, SHC4, SIAH2, SLC20A2, SLC35D2,
SLC4A7, SLC71A2, SLC9A1, SMAD3, SMARCA2, SMIM14, SP2, SPATA18, SPATS2L, SPINT2, SPRED2, SPTSSB, SQSTM1, SRPK2, ST14, ST3GAL1, STK24, STOM, SULF2, SUMF1, SUMO2, SYMPK, SYTL2, TANC1, TAOK3,
TAPBP, TASOR2, TAX1BP1, TBC1D5, TERF2IP, TET2, TET3, TFDP2, THOC2, THSD4, TIAM2, TLE1, TMEM131, TMEM144, TMEM229B, TMEM87B, TMSB10, TNFRSF10B, TNIK, TNRC18, TOP2A, TPD52, TPM4, TRAK1, TRIP11,
TSC22D2, TSPAN15, TUBA1C, TUBB4B, TUSC3, TXN2, TXNRD1, TYW1, UBAP2, UBE2D3, UBE2H, UBE2K, UBE2R2, UBE3C, UBL4A, UBTF, UBXN4, UCP2, UGDH, UPF1, USP15, USP40, USP6NL, UST, VAMP8,
VGLL4, VPS72, VTA1, VTI1A, WAC, WASL, WSB1, WWC1, WWC3, WWTR1, XIAP, XKR6, XPC, XPNPEP3, YTHDF1, YWHAZ, ZCCHC7, ZFAND3, ZFYVE1, ZNF407, ZNF609, ZNF787, ZYX

Down-regulated or lower (497):
ABHD12, ADCY1, ADIPOR2, AFDN, AGO3, AKAP10, AKAP9, ALCAM, AMZ1, ANAPC1, ANAPC5, ANKFY1, ANKIB1, ANKRD13C, AP2S1, APLP2, ARHGEF12, ARID1A, ARID2, ARSG, ASH1L, ATAD2, ATIC, ATM, ATP2B4,
ATP5F1B, ATRX, ATXN7, AUTS2, BCAS1, BCAS4, BCLAF1, BPTF, BRCA2, BRD4, BRI3BP, BRIP1, BRWD1, BSG, BTAF1, CACNG4, CADM1, CALR, CAMK2G, CAMSAP2, CANX, CAPNS1, CARM1, CCAR1, CCDC47,
CCSER1, CD151, CD9, CDC42BPA, CDC42SE2, CDH18, CDK5RAP2, CDK6, CELSR2, CENPF, CENPP, CEP350, CERS6, CHD4, CHD6, CHD9, CKAP4, CLDN7, CLIC4, CLIP1, CLTC, CMSS1, COL5A1, COMMD10, CREBBP,
CSDE1, CSTPP1, CTNNA3, CTNND2, CUL1, CYB561, CYBA, DCAF10, DCBLD2, DCDC2, DDAH1, DDX5, DDX56, DEGS2, DEK, DFFA, DHCR24, DHRS7B, DHTKD1, DHX32, DIAPH1, DLC1, DLG1, DNA2, DNAJC1,
DNAJC6, DRAP1, DROSHA, DSG2, DTD1, DTNB, DYNC2I2, EIF2AK2, EIF3A, EIF3E, EIF4G2, EIF4G3, ELAPOR1, ELP2, EMP2, ENOSF1, EP400, EPN2, EPRS1, ERCC3, ESR1, ESRP1, ESYT1, FAM168B, FAM234A,
FANCA, FANCD2, FANCL, FAR1, FBXO9, FDPS, FEZ2, FLNB, FOXRED2, FUBP1, FZD9, GABPB1, GALC, GAN, GATA3, GFRA1, GLG1, GLYR1, GMEB1, GNAS, GNGT1, GPATCH8, GPC6, GREB1L, GRHL2,
GTF3C1, GTF3C2, HAT1, HDAC8, HDLBP, HECTD1, HECTD4, HECW2, HELLS, HERC1, HIP1, HIPK1, HIVEP3, HM13, HMCN1, HMGN1, HNRNPA2B1, HNRNPD, HS3ST3A1, HSP90AA1, HSP90B1, HSPA8, HSPA9, HUWE1, IARS1,
IGF1R, IGFBP5, ILRUN, INTS2, IPO9, IQGAP1, ITM2B, ITPRID2, JARID2, KARS1, KDELR1, KDM2A, KDM2B, KIAA1958, KIF5B, KMT2A, KNTC1, LARGE1, LDLRAD3, LGALS3BP, LIN54, LLGL2, LNX1, LOC112694756, LPCAT1,
LRBA, LRCH1, LRIF1, LRIG1, LRP1B, LRRC58, LSM14A, LY6E, MACF1, MACROD1, MACROD2, MAN1A2, MAP4K4, MAP4K5, MAP7, MAPKAPK2, MAPT, MASTL, MAZ, MBOAT1, MCM10, MCM4, MECOM, MED13, MED13L,
MEF2A, MELK, MICU2, MIS18BP1, MKI67, MKLN1, MPHOSPH10, MPHOSPH8, MPHOSPH9, MTF2, MTHFD1, MUSK, MYBL1, MYBL2, MYO1B, NACC1, NBPF15, NCAM2, NCAPG2, NCKAP1, NCKAP5, NCOA2, NCOR1, NDUFS1, NDUFV3,
NECTIN2, NEO1, NF2, NFAT5, NFATC2IP, NHSL3, NMD3, NOL11, NOP58, NOS1AP, NPAS3, NR2F2, NR3C1, NRCAM, NRG3, NRIP1, NUCKS1, NUP62, NXNL2, OGDH, OSBP2, OSBPL1A, OSBPL8, PABPC1, PAICS,
PARD6B, PBRM1, PBX3, PCLAF, PCNT, PCNX4, PCYOX1, PDIA6, PDS5A, PDS5B, PEBP1, PGRMC1, PHF12, PHF14, PHF20L1, PHIP, PLXDC2, PMEPA1, PNISR, PODXL, POGZ, POLA1, POLR2A, POMT2, PPA2,
PPIP5K2, PPP1CA, PPP1R12A, PRDX4, PREX1, PRIM2, PRKAR2A, PRKCA, PRKCE, PRKDC, PRLR, PRPF40A, PRRC2C, PSMA5, PSMB4, PTMA, PTPN18, RAB22A, RAB3GAP2, RABEP1, RABGAP1L, RABL6, RAD51B, RAI1, RALGAPA1,
RALGAPA2, RANBP17, RAP1A, RAPGEF1, RASSF8, RB1CC1, RBBP4, RBBP7, RBL1, RBL2, RBM15, RBM25, RBM39, RFWD3, RHOBTB3, RMND1, RNASE3, RNF149, RNF150, RNF216, RNPS1, RPL12, RPL18, RPN1, RPN2,
RPS25, RPS4X, RPS6, RSF1, RSU1, RXRA, SCAF11, SCAI, SCAPER, SCARB1, SCD, SCUBE2, SDCCAG8, SEC62, SEC63, SERP1, SET, SETD5, SETDB1, SHANK2, SIDT1, SIN3A, SIPA1L1, SIPA1L3, SLC24A1,
SLC24A3, SLC38A1, SLC39A6, SLC39A9, SLC44A2, SLC4A10, SLTM, SMARCC1, SMC3, SMCHD1, SMG6, SMIM44, SMYD3, SND1, SNRPD2, SNX5, SPIDR, SPOP, SPPL2A, SPTBN2, SPTLC2, SRRM2, SRSF10, SRSF4, SSR1,
SSR2, SSR4, STAG2, STARD13, STAT1, STIL, SUGP2, SUPT16H, SUPT3H, SUPT6H, SURF4, SYCP2, SYNE2, TACC1, TAF15, TANC2, TBC1D9, TBK1, TCF12, TEAD1, TEX10, TEX2, THADA, THBS1, THRAP3,
THRB, TK1, TLK1, TLK2, TLN1, TMBIM6, TMED10, TMED9, TMEM150C, TMEM64, TMPRSS4, TMTC2, TNKS2, TNPO3, TNRC6A, TNRC6B, TPBG, TPD52L2, TPI1, TPM3, TPR, TRAPPC8, TRIM33, TRIM37, TRIO,
TRIR, TRPM7, TRPS1, TTC3, TTC7A, TTLL10, TUBA1B, TUBD1, UBE2G2, UBE2Z, UBE4B, UBR3, UBR5, UBXN7, UIMC1, USP14, USP32, USP33, USP34, VAV2, VAV3, VPS13A, VPS13C, VWA8, WDHD1,
WDR20, WWOX, XPO1, XPOT, YAP1, ZBTB35, ZBTB4, ZC3H14, ZC3H8, ZCCHC17, ZDHHC12, ZFHX3, ZFP64, ZFYVE26, ZKSCAN1, ZMYM4, ZMYND8, ZNF124, ZNF280D, ZNF518A, ZNRF1, ZZZ3

Set: MCF7 ALISERTIB 100NM 24H
